Indacaterol (maleate)_BT-474
Homo sapiens, Harmonizome dataset Tahoe Therapeutics Tahoe 100M Perturbation Atlas

Indacaterol (maleate) perturbation in BT-474 cell line (Tahoe Therapeutics)

Set type: drug perturbation
Association: gene-drug perturbation associations by differential expression of gene following drug perturbation
Measurement: gene expression by RNA-seq

Increased expression (100):
ACSS2, NCOA3, HMGCS1, RABGEF1, GRB10, NDRG1, KMT2C, VCL, TMEM41B, TRPC4AP, RTN4, DSCAM, ESYT2, ACTN4, PDLIM5, B2M, MYH9, TOM1L1, ITCH, RAB6A, SDC4, P4HA1, MYO6, TOP6BL, SPAG9,
ABI1, ANKRD12, FBXL20, PPP1R15A, MCL1, FHIP1A, ARL6IP1, RASA2, AHDC1, BIRC3, SMG1, FDPS, FOXO3, ZNF292, ARL5B, TMEM165, NFAT5, SEC23A, SCD, ZC3H11A, SUCO, ADAM17, ELF3, EIF4A2, CEP95,
PTPRN2, OGA, RCOR1, CBFA2T2, ERO1A, DENND5A, WSB1, SREBF2, TRA2A, FAM168A, N4BP2L2, USP53, WDR45B, ATAD2, LDLR, CUL3, GALNT3, CLIC4, PDK3, WASF2, RAB7A, NPC1, KDM3A, ZFC3H1, GBE1,
PPM1D, CREB5, PIAS2, FGD4, EPB41, UBE2G1, CD46, CCNL1, EIF2AK3, PGK1, VGLL4, ZSWIM4, CYP51A1, NAMPT, HOOK2, EPS8, CKAP5, HNRNPC, RBPJ, OSBPL8, LPIN2, YWHAZ, AZIN1, UBA6, MDM2

Decreased expression (100):
RPL23, RPL19, THSD4, TRPS1, ASPH, CATSPERB, HSP90AA1, GAPDH, YWHAB, FTH1, RIMS2, RARRES1, ERBB2, ANKRD36C, NTN4, ACACA, SRCIN1, IL1RAPL2, CDK12, PBX1, FNDC3A, PTPRK, NEDD4L, OSMR, ZMYND8,
ASCC3, CCND1, TRAPPC9, EIF4G2, TMC5, INPP4B, SMYD3, SLC7A2, DSPP, POTEF, ST3GAL1, NCOA7, ARHGAP32, ABCC3, TC2N, FGB, PLCB1, FNDC3B, VAV3, ITGA2, GLCCI1, AGAP1, NRP1, LIMCH1, ZFAND3,
TTC6, RPL35A, INSR, SLC12A2, GRHL2, NFIA, SAMD12, RPS6, SET, MYO1B, TAS2R14, MACROD2, EXOC4, LOC112694756, EGFR, EFNA5, SGMS1, CEMIP, PATJ, SYTL2, ATXN1, MBD4, PABPC1, DUSP16, AHR,
LASP1, CSNK1A1, SDCCAG8, ANXA2, DNAH14, ADGRG6, PARP14, SEMA3C, PRRC2B, DENND1A, ITGB6, DUSP4, ARID5B, AREG, BZW2, RPL8, RNF213, ANKRD30A, SP100, PIK3R3, ZFP36L1, SLFN5, EHMT1, SPTSSB, SHANK2
